Organism: Homo sapiens
Source: Harmonizome dataset Carcinogenome Chemical Perturbation Carcinogenicity Signatures
Set type: small molecule perturbation
Association: gene-small molecule perturbation associations by differential expression of gene following small molecule perturbation
Measurement: gene expression by L1000 assay

Increased expression (54):
SNAP25, AGR2, CASP2, KCTD5, CCDC85B, ST3GAL5, KIF5C, VAV3, NUTF2, HDGFL3, MTA2, WIF1, NSG2, NFATC3, STMN2, ABL1, SATB1, SNAP91, PARP16, THRAP3, POU4F1, KIAA0513, SEMA6D, SNRNP25, NEFM,
PCSK2, MAP2K5, RGS4, RGS7, GALNS, DNAJC7, CHURC1-FNTB, RHBDF2, HMGB2, NSF, GRIA2, EIF5AL1, VSNL1, PI15, GPSM2, SCD5, SPACA9, NEFL, PTPRS, GDF7, SMAGP, OSGEP, DGKD, AGTR1, HOXB9,
SMU1, DCTN4, KCNK7, WDR5B

Decreased expression (49):
- ACOT9 (acyl-CoA thioesterase 9)
- NPDC1 (neural proliferation, differentiation and control 1)
- CRK (CRK proto-oncogene, adaptor protein)
- KIF14 (kinesin family member 14)
- COTL1 (coactosin like F-actin binding protein 1)
- DHRS7 (dehydrogenase/reductase 7)
- HEATR1 (HEAT repeat containing 1)
- HSPA8 (heat shock protein family A (Hsp70) member 8)
- CD44 (CD44 molecule (IN blood group))
- TM9SF3 (transmembrane 9 superfamily member 3)
- HMG20B (high mobility group 20B)
- LYPLA1 (lysophospholipase 1)
- NRIP1 (nuclear receptor interacting protein 1)
- CD81 (CD81 molecule)
- ANKRD10 (ankyrin repeat domain 10)
- COL7A1 (collagen type VII alpha 1 chain)
- LTBP4 (latent transforming growth factor beta binding protein 4)
- MAGT1 (magnesium transporter 1)
- PRDX4 (peroxiredoxin 4)
- SH2B2 (SH2B adaptor protein 2)
- IL7R (interleukin 7 receptor)
- SLAMF7 (SLAM family member 7)
- INPP5K (inositol polyphosphate-5-phosphatase K)
- CNPY3 (canopy FGF signaling regulator 3)
- MICB (MHC class I polypeptide-related sequence B)
- NEIL1 (nei like DNA glycosylase 1)
- CEP170 (centrosomal protein 170)
- KRT14 (keratin 14)
- GSDME (gasdermin E)
- RTL8A (retrotransposon Gag like 8A)
- NES (nestin)
- POU2AF1 (POU class 2 homeobox associating factor 1)
- WTAP (WT1 associated protein)
- TNIP3 (TNFAIP3 interacting protein 3)
- CR2 (complement C3d receptor 2)
- ACOT2 (acyl-CoA thioesterase 2)
- KLF13 (KLF transcription factor 13)
- ARSA (arylsulfatase A)
- BEX3 (brain expressed X-linked 3)
- CXCL9 (C-X-C motif chemokine ligand 9)
- PITPNA (phosphatidylinositol transfer protein alpha)
- EBI3 (Epstein-Barr virus induced 3)
- OGFRL1 (opioid growth factor receptor like 1)
- CLIC2 (CLIC family member 2)
- KCTD9 (potassium channel tetramerization domain containing 9)
- SPON2 (spondin 2)
- ARHGAP22 (Rho GTPase activating protein 22)
- TNS2 (tensin 2)
- ADGRE2 (adhesion G protein-coupled receptor E2)

Gene set: CRCGN015_MCF10A.TP53.M_24H:F14
benzoic acid, sodium 33.82 um perturbation at 24 h in MCF10A.TP53.M (Carcinogenome)
